BRD-A36275421_2-[(chloroacetyl)(3-chloro-4-methoxyphenyl)amino]-N-(2-phenylethyl)-2-thien-2-ylacetamide_HT29_6.0_h_10.0_um
Homo sapiens, Harmonizome dataset LINCS L1000 CMAP Signatures of Differentially Expressed Genes for Small Molecules

Set type: small molecule perturbation
Association: gene-small molecule associations by differential expression of gene following small molecule perturbation
Measurement: gene expression by L1000 assay

Increased expression (166):
1060P11.3, ABHD3, ACSL3, ADM, AKR1C1, AKR1C2, ANKRD10, ANKRD12, ANXA1, APOBEC3B, ARC, ARMCX3, ASNS, ATF3, ATF4, ATP2B1, BAG3, BCAS2, BTG3, CACYBP, CAV2, CBR3, CCNL1, CD55, CDKN1A,
CFD, CHORDC1, COL11A1, COMP, CRISPLD2, CSGALNACT2, CTH, CTSL, CTSZ, CXCL8, DDIT3, DDIT4, DNAJA1, DNAJB1, DNAJB2, DNAJB4, DNAJB9, DSP, DST, DUSP1, DUSP5, EGFR, EMP1, FOS, FOSB,
FOSL1, FOSL2, G0S2, GADD45A, GADD45B, GARS1, GCLM, GPM6B, GPRC5A, HBEGF, HERPUD1, HMGCS1, HMOX1, HSP90AA1, HSPA13, HSPA1A, HSPA5, HSPA6, HSPA8, HSPE1, HSPH1, IER5, IFI27, IFRD1, IGF1R,
INSIG1, ISG20, JMJD6, JOSD1, JUN, JUNB, JUND, KCNK1, KDM3A, KLF2, KLF4, KLF6, KLF9, KLHL21, KLHL24, KRT13, KRT14, KRT15, KRT17, KRT5, KRT6B, LAMA3, LAMB3, LAMC2, LDLR,
LRRC15, MAFB, MAFF, MAP1LC3B, MBNL2, MCL1, ME1, MIR22HG, MMP10, MT1X, MTHFD2, NAMPT, NEAT1, NEDD4L, NPC1, NR1D2, NR4A1, NR4A2, NTRK2, NXF1, OSER1, PDE4DIP, PER1, PHLDA2, PKD1P1,
PLAUR, PLOD2, PLPP3, PMAIP1, PPIF, PPP1R15A, PRNP, PTP4A1, PTX3, RALA, RELB, RHOB, RIOK3, S100A2, SAT1, SELE, SERINC1, SERPINH1, SFN, SFRP4, SH3BGR, SIK1, SLC2A3, SLC3A2, SLC7A11,
SMAD3, SOD2, SPAG9, SQSTM1, THBS4, TNFAIP3, TSPYL2, TUFT1, TXNRD1, UBE2B, UGDH, UPP1, VEGFA, WIPI1, XBP1, ZFP36

Decreased expression (39):
IMP3, GATA2, TFPI2, NFE2, NPY, B3GNT1, PSPH, ADO, PLK1, TUBB, ATP8A1, BMP4, RBPMS, CCNF, HPGD, CITED2, PIK3C2B, SUV39H1, MYC, MYB, SOX4, DUSP6, ANKRD46, CCND2, H4C3,
CTSC, BCL11A, KIF20A, CTSH, GUCY1A1, HOPX, GUCY1B1, HMGB3, AURKA, SALL2, PDZK1IP1, CCNA2, RRS1, FKBP1B
